# CPC006 U937 6H-isoliquiritigenin-10.0

Organism: Homo sapiens
Source: Enrichr library LINCS L1000 Chem Pert
Set type: genes differentially expressed after treatment with a drug or compound
Resource: https://clue.io/

Up-regulated or higher (97):
- ACTL7A (actin like 7A)
- KCNQ2 (potassium voltage-gated channel subfamily Q member 2)
- BTBD7 (BTB domain containing 7)
- ADH5 (alcohol dehydrogenase 5 (class III), chi polypeptide)
- CAPRIN1 (cell cycle associated protein 1)
- NR0B1 (nuclear receptor subfamily 0 group B member 1)
- KRT5 (keratin 5)
- CCKAR (cholecystokinin A receptor)
- MELK (maternal embryonic leucine zipper kinase)
- STX1A (syntaxin 1A)
- IGF1R (insulin like growth factor 1 receptor)
- ANXA2P2 (annexin A2 pseudogene 2)
- DCUN1D4 (defective in cullin neddylation 1 domain containing 4)
- GOLGB1 (golgin B1)
- NR0B2 (nuclear receptor subfamily 0 group B member 2)
- APOBEC3G (apolipoprotein B mRNA editing enzyme catalytic subunit 3G)
- CBLL1 (Cbl proto-oncogene like 1)
- CDHR1 (cadherin related family member 1)
- ASMTL (acetylserotonin O-methyltransferase like)
- ARHGAP12 (Rho GTPase activating protein 12)
- ADCYAP1 (adenylate cyclase activating polypeptide 1)
- DDX19A (DEAD-box helicase 19A)
- ELAVL1 (ELAV like RNA binding protein 1)
- BNIP3L (BCL2 interacting protein 3 like)
- SYTL2 (synaptotagmin like 2)
- DNTTIP2 (deoxynucleotidyltransferase terminal interacting protein 2)
- PHGDH (phosphoglycerate dehydrogenase)
- BDKRB2 (bradykinin receptor B2)
- ACSF2 (acyl-CoA synthetase family member 2)
- NELFCD (negative elongation factor complex member C/D)
- CCDC22 (CCC complex scaffolding subunit CCDC22)
- AMZ2 (archaelysin family metallopeptidase 2)
- KAT8 (lysine acetyltransferase 8)
- DDR2 (discoidin domain receptor tyrosine kinase 2)
- ZWINT (ZW10 interacting kinetochore protein)
- AURKA (aurora kinase A)
- AASS (aminoadipate-semialdehyde synthase)
- CDK4 (cyclin dependent kinase 4)
- KIRREL1 (kirre like nephrin family adhesion molecule 1)
- ATP6V0A1 (ATPase H+ transporting V0 subunit a1)
- ACAA2 (acetyl-CoA acyltransferase 2)
- SMC1A (structural maintenance of chromosomes 1A)
- DNAJC9 (DnaJ heat shock protein family (Hsp40) member C9)
- ABR (ABR activator of RhoGEF and GTPase)
- NPHS1 (NPHS1 adhesion molecule, nephrin)
- IMPDH1 (inosine monophosphate dehydrogenase 1)
- NVL (nuclear VCP like)
- ATP11B (ATPase phospholipid transporting 11B (putative))
- KIF20A (kinesin family member 20A)
- C6orf62 (chromosome 6 open reading frame 62)
- CCR3 (C-C motif chemokine receptor 3)
- BTF3P11 (basic transcription factor 3 pseudogene 11)
- NUCB2 (nucleobindin 2)
- IGHM (immunoglobulin heavy constant mu)
- KHDRBS1 (KH RNA binding domain containing, signal transduction associated 1)
- DICER1 (dicer 1, ribonuclease III)
- TRAP1 (TNF receptor associated protein 1)
- DAZAP2 (DAZ associated protein 2)
- PKIG (cAMP-dependent protein kinase inhibitor gamma)
- CDH3 (cadherin 3)
- ANXA2P1 (annexin A2 pseudogene 1)
- KLKB1 (kallikrein B1)
- BTN3A3 (butyrophilin subfamily 3 member A3)
- CCL25 (C-C motif chemokine ligand 25)
- AAK1 (AP2 associated kinase 1)
- FBXO9 (F-box protein 9)
- KCNK5 (potassium two pore domain channel subfamily K member 5)
- KLHL9 (kelch like family member 9)
- SYNGR3 (synaptogyrin 3)
- ADCK2 (aarF domain containing kinase 2)
- DDX18 (DEAD-box helicase 18)
- PTK2B (protein tyrosine kinase 2 beta)
- TPI1 (triosephosphate isomerase 1)
- NPHS2 (NPHS2 stomatin family member, podocin)
- CRBN (cereblon)
- MTF2 (metal response element binding transcription factor 2)
- CUL9 (cullin 9)
- CREB1 (cAMP responsive element binding protein 1)
- NPAS2 (neuronal PAS domain protein 2)
- HSP90B1 (heat shock protein 90 beta family member 1)
- P2RY2 (purinergic receptor P2Y2)
- VWA7 (von Willebrand factor A domain containing 7)
- LSM14A (LSM14A mRNA processing body assembly factor)
- AMIGO2 (adhesion molecule with Ig like domain 2)
- ATP6V1E1 (ATPase H+ transporting V1 subunit E1)
- RETSAT (retinol saturase)
- MTHFD2 (methylenetetrahydrofolate dehydrogenase (NADP+ dependent) 2, methenyltetrahydrofolate cyclohydrolase)
- PPP2R5B (protein phosphatase 2 regulatory subunit B'beta)
- PPP2R2D (protein phosphatase 2 regulatory subunit Bdelta)
- CLN8 (CLN8 transmembrane ER and ERGIC protein)
- MPZL1 (myelin protein zero like 1)
- BAX (BCL2 associated X, apoptosis regulator)
- APLNR (apelin receptor)
- MAPRE3 (microtubule associated protein RP/EB family member 3)
- ERLIN1 (ER lipid raft associated 1)
- CLEC11A (C-type lectin domain containing 11A)
- HSPH1 (heat shock protein family H (Hsp110) member 1)

Down-regulated or lower (50):
- AKR1C1 (aldo-keto reductase family 1 member C1)
- ALOX5AP (arachidonate 5-lipoxygenase activating protein)
- ANGPT2 (angiopoietin 2)
- AOX1 (aldehyde oxidase 1)
- BEX4 (brain expressed X-linked 4)
- CALM1 (calmodulin 1)
- CCDC106 (coiled-coil domain containing 106)
- CCT8 (chaperonin containing TCP1 subunit 8)
- CDC6 (cell division cycle 6)
- CDK10 (cyclin dependent kinase 10)
- CHMP6 (charged multivesicular body protein 6)
- CIB2 (calcium and integrin binding family member 2)
- COCH (cochlin)
- CREBBP (CREB binding lysine acetyltransferase)
- DNPH1 (2'-deoxynucleoside 5'-phosphate N-hydrolase 1)
- DPF2 (double PHD fingers 2)
- DPY19L2P2 (DPY19L2 pseudogene 2)
- DR1 (down-regulator of transcription 1)
- DUSP6 (dual specificity phosphatase 6)
- ECEL1 (endothelin converting enzyme like 1)
- EDA2R (ectodysplasin A2 receptor)
- EPB41L2 (erythrocyte membrane protein band 4.1 like 2)
- ETF1 (eukaryotic translation termination factor 1)
- FERMT2 (FERM domain containing kindlin 2)
- FOXA2 (forkhead box A2)
- GABRA4 (gamma-aminobutyric acid type A receptor subunit alpha4)
- GYS1 (glycogen synthase 1)
- HSPA1A (heat shock protein family A (Hsp70) member 1A)
- HYOU1 (hypoxia up-regulated 1)
- JPT2 (Jupiter microtubule associated homolog 2)
- KCNJ12 (potassium inwardly rectifying channel subfamily J member 12)
- KIF5B (kinesin family member 5B)
- KNOP1 (lysine rich nucleolar protein 1)
- LINC00588 (long independently transcribed non-coding RNA 588)
- LPGAT1 (lysophosphatidylglycerol acyltransferase 1)
- NQO2 (N-ribosyldihydronicotinamide:quinone dehydrogenase 2)
- NRF1 (nuclear respiratory factor 1)
- PSMG1 (proteasome assembly chaperone 1)
- PTPRF (protein tyrosine phosphatase receptor type F)
- RPL18 (ribosomal protein L18)
- SATB1 (SATB homeobox 1)
- SMNDC1 (survival motor neuron domain containing 1)
- SOX11 (SRY-box transcription factor 11)
- URI1 (URI1 prefoldin like chaperone)
- WNT7A (Wnt family member 7A)
- WSB2 (WD repeat and SOCS box containing 2)
- XBP1 (X-box binding protein 1)
- ZNF451 (zinc finger protein 451)
- ZNF83 (zinc finger protein 83)
- ZNF862 (zinc finger protein 862)
